Organism: Homo sapiens
Source: Enrichr library LINCS L1000 Chem Pert
Set type: genes differentially expressed after treatment with a drug or compound
Resource: https://clue.io/

Up-regulated or higher (35):
SERPINB5 CPB1 ADD3 CEACAM6 RPS4Y1 SPINK1 ANK3 H2BC12 CHI3L2 TM4SF1 S100A7 HPGD SELENOP SNX1 PHKA1 LUM GPM6B KRT15 GRB10 ZFP36L2 TFAP2A HOXC10 KIF20A KRT17 AQP3
DEFB1 TIPARP MMP7 TDO2 TACSTD2 RAB13 FLOT1 TCN1 H2BC12L TUSC3

Down-regulated or lower (48):
- ABLIM1 (actin binding LIM protein 1)
- ASRGL1 (asparaginase and isoaspartyl peptidase 1)
- ATP6V1D (ATPase H+ transporting V1 subunit D)
- BANK1 (B cell scaffold protein with ankyrin repeats 1)
- BZW2 (basic leucine zipper and W2 domains 2)
- CA1 (carbonic anhydrase 1)
- CA2 (carbonic anhydrase 2)
- CCND1 (cyclin D1)
- CD200 (CD200 molecule)
- CD36 (CD36 molecule (CD36 blood group))
- CPE (carboxypeptidase E)
- CXCL10 (C-X-C motif chemokine ligand 10)
- CXCL9 (C-X-C motif chemokine ligand 9)
- EIF5A (eukaryotic translation initiation factor 5A)
- ENO1 (enolase 1)
- FGL2 (fibrinogen like 2)
- GALNT12 (polypeptide N-acetylgalactosaminyltransferase 12)
- GCH1 (GTP cyclohydrolase 1)
- HBB (hemoglobin subunit beta)
- HBD (hemoglobin subunit delta)
- HDAC9 (histone deacetylase 9)
- ITM2A (integral membrane protein 2A)
- LMO2 (LIM domain only 2)
- MARCHF3 (membrane associated ring-CH-type finger 3)
- MFAP5 (microfibril associated protein 5)
- MYH10 (myosin heavy chain 10)
- NT5E (5'-nucleotidase ecto)
- PCK1 (phosphoenolpyruvate carboxykinase 1)
- PDLIM5 (PDZ and LIM domain 5)
- PECAM1 (platelet and endothelial cell adhesion molecule 1)
- PLOD2 (procollagen-lysine,2-oxoglutarate 5-dioxygenase 2)
- PLXNA2 (plexin A2)
- PPP2R3C (protein phosphatase 2 regulatory subunit B''gamma)
- PRDX2 (peroxiredoxin 2)
- RGS4 (regulator of G protein signaling 4)
- RGS5 (regulator of G protein signaling 5)
- RRP12 (ribosomal RNA processing 12 homolog)
- RSAD2 (radical S-adenosyl methionine domain containing 2)
- SCG2 (secretogranin II)
- SHC1 (SHC adaptor protein 1)
- SLC4A4 (solute carrier family 4 member 4)
- SST (somatostatin)
- TGFA (transforming growth factor alpha)
- THBS1 (thrombospondin 1)
- TP53BP2 (tumor protein p53 binding protein 2)
- WARS1 (tryptophanyl-tRNA synthetase 1)
- XIST (X inactive specific transcript)
- XK (X-linked Kx blood group antigen, Kell and VPS13A binding protein)

Gene set: LJP009 HA1E 24H-MLN-8054-10
